LJP008 MCF7 24H-CGP-60474-1.11
Homo sapiens, Enrichr library LINCS L1000 Chem Pert

Set type: genes differentially expressed after treatment with a drug or compound
Resource: https://clue.io/

Up-regulated or higher (121):
ACO1, ADAMTS1, ADD3, ADIPOQ, AGR2, AHCYL1, AKR1B1, ALDH1A3, ANXA1, CADM1, CCR2, CD69, CEP70, CHAC1, CHMP6, CILP, CKB, CLDN10, CLEC2B, CLU, COL15A1, COL1A2, COL4A5, COL5A2, CRISP3,
CRLF1, CSRP2, CTSC, CTSG, CTSV, CXCL9, CYBRD1, DDR1, DDX3Y, DUSP22, ECM1, EGFR, ELANE, ENOSF1, EPHX1, ERBB4, EREG, FAM3C, FGF13, FOXF1, G0S2, GALNT12, GLI2, GPM6A, GPX1,
GPX3, GREM1, GSTA4, GSTM3, H1-2, HOPX, IFITM1, IFITM2, IFITM3, IGFBP7, IKZF1, ISOC1, KCNJ16, KDM5D, KLF9, LCN2, LDOC1, LMO4, MAGEB2, MDFIC, ME1, MEF2C, MEIS2, MGLL, MN1,
MSN, MT1E, NDN, NPC2, NQO1, NRGN, NTS, PAX6, PDK4, PECAM1, PGC, PLIN1, PODXL, POLR2L, PRKAR2B, PSAT1, PSMC2, PSPH, RASGRP1, RBP1, RBP4, REEP5, REG1A, RPS4Y1, RRAGD,
S100A12, SC5D, SCPEP1, SFRP1, SLC16A6, SLC4A4, SOCS2, SPRY4, SSPN, SST, STAT1, STC1, STOM, TAX1BP1, TCFL5, TFAP2B, TGFB1, TMEM47, TTC3, VWA5A, YTHDF1

Down-regulated or lower (98):
ABAT, ABCF3, ATMIN, ATP1B1, BAG3, BAMBI, BASP1, BPHL, BTG1, CA12, CAND1, CCNA2, CCNB1, CD24, CDC20, CDH1, CDK1, CDKN1B, CDKN3, CHI3L2, CKS2, CRK, CTSH, CXCL14, DCN,
DDX39A, DNAJB1, EIF5, ELAVL1, EMP2, ESR1, FBP1, GATA3, GLUL, GPX2, GRWD1, HEATR1, HLA-DPA1, HPGD, HSPA1A, HSPA2, HSPA8, HSPH1, IGF1R, IGFBP2, ISG20, KCNN4, KIF14, KLF10, KPNA2,
LUM, MAF, MARCKS, MMP12, MREG, MTSS1, MYO1D, NDRG1, NR2F2, NUP62, PBK, PCNA, PDLIM1, PEG10, PFKP, POLE2, PTGDS, RAE1, RNF128, RNPS1, RPP38, SEMA3C, SERPINB5, SERPINF1, SFN,
SOX4, SPINK1, TACSTD2, TCN1, TIMM9, TM9SF3, TMEM176A, TMEM176B, TOMM70, TRIB3, TSPYL5, TUBB2A, TUBB2B, TUBB3, TXLNA, TXNDC9, UBE2C, UBE2G1, UBE2S, XBP1, XIST, YWHAE, ZFP36L2
